Organism: Mus musculus
Source: Enrichr library Gene Perturbations from GEO
Set type: genes differentially expressed after knockdown, knockout, mutation or overexpression of the named gene
Resource: http://www.ncbi.nlm.nih.gov/geo/

Up-regulated or higher (278):
Prl8a9, Rpa3, Plet1, Srp14, Fthl17a, Slirp, Peg3, Snrpd1, Psmc4, Prl2b1, Atp5pb, Serpinb9h, 1500009L16Rik, Eif3f, Serpine1, Rpl13a, Tmem14c, BC094435, Prl6a1, Rhox5, Hbb-bh1, Gmnn, Gm12481, Uqcrc2, Vnn1,
Commd6, Prl7b1, Aprt, Sct, Tfrc, Tab2, Ceacam15, Ca4, Polr2k, Cdh1, Pitrm1, Magea9, Micos10, Eva1a, Sec61g, Rps3, Snrpg, Selenoh, Rpl26, Rbis, Rpl35, Prdx4, Eno1b, Plbd1, Mrps33,
Xlr4c, Rarres2, Tbrg1, Hba-x, Rnf128, Phlda2, Hint1, Dsc2, Hba-a2, Naca, Rpl22l1, Ahsp, Rps12, Atp5f1e, Psmd14, Rpl35a, Rps24, Ca2, Magoh, Cd9, 1600012P17Rik, Glrx5, Ndufb6, Ndufs6, Serpinb9d,
Ceacam14, Tceal9, Cst3, Rpl37rt, Tfap2c, Ndufs5, Pdcd10, Gm10268, Tmsb4x, Rps18, Ceacam13, Rhox9, Gjb2, Rpl36al, Gnai2, Timm8b, Rpl28, Plac1, Ndufb9, Ghrh, Nme2, Slc2a1, Tmsb15a, Gpx4, Ctsq,
Creg1, Dsp, AY036118, Bglap2, Rpl17-ps10, Lgals9, Tpbpa, Rpl13, Prl3b1, Gm9790, Atp5pf, Hat1, Atp5po, Rpl14-ps1, Rps4l, Atp5mj, Rack1, Rpl22, Gm6788, Tmsb10, Ddb1, Gjb5, Rpl36, Hbb-y, Rap1a,
Ndufv2, Fn1, Eef1b2, Gzmf, Basp1, Gm12191, Med31, Psma6, Psmb7, Ctsr, Pfdn1, Cox6b1, Pappa2, Rps16-ps2, Dynlt1a, Fau, F2r, Snhg6, Rps17, Ciao2a, Afap1l2, Cited2, Coxfa4, Tpbpb, Pigp,
Cox7a2, Ccdc142, Sin3b, Igf2, Rhox6, Ada, Tma7, Afp, Ctsj, Tmem37, Gm10269, Fabp3, Bex1, Slc16a1, Rpl10a, Pparg, Sumo1, Serpine2, Rpl27, Psma3, Rpl41, Ndufa7, Cnih1, Immp1l, Mpzl2,
Mrfap1, Rps14, Rbp1, Rplp2, Ceacam11, Pltp, Rnd2, Ndufb4c, Itm2a, Prl7d1, Snhg1, Fstl3, Rps15, Ldoc1, Cyc1, Rpl34, Lgals1, LOC100503055, Pam16, Mbnl3, 1600025M17Rik, Rps10, Rps13, Cks2, Abracl,
Snrpe, Atp5me, Noct, Lsm5, LOC100048552, Ube2e1, Ubxn1, Rps27a, Upp1, Zfas1, Eif3i, Prl7c1, Cfl1, Tinagl1, H19, Sqstm1, Sar1b, Rpl12, Rpl17, Krt8, Cops9, Rps7, Hspe1, Uqcrh, Mrps6,
Rps8, Adcy7, Hmgn2-ps1, Krt18, Ceacam9, Anp32b, Scgb1a1, Dnajc15, Gm10221, GM3601, Tbca, Rps27rt, Tmem256, Prl7a2, Rps21, Dynll2, Rps27l, Fam236f, Rpl32, Rps23, Oaf, Erdr1x, Rps15a, Tomm20, Fabp5,
Plac8, Fkbp3, Hspb1, Rps25, Mpzl1, Rps18-ps6, Prl2a1, Klhl13, 4930486L24Rik, Ccdc90b, Gjb3, Chchd1, Atp5mk, Slco4a1, Dusp9, Slc38a4, S100a8, Cox4i1, Rpl38, Trap1a, Cited1, Cts3, Tex30, Serpinb9g, Gpx1,
1700110I01Rik, Dynll1, Cox6a1

Down-regulated or lower (322):
1200015M12Rik, 1200016E24RIK, 3930401B19Rik, A2m, Acot10, Acta2, Actb, Actg1, Actg2, Adamts1, Add3, Ahnak, Aif1l, Akr1a1, Akr1c18, Aldh3a2, Ampd3, Anxa1, Anxa3, Aoc1, Aqp1, Arhgdib, Arl4a, Arpc1b, Arpc3,
Atp1b3, Atp6ap2, Atp6v0e, Atp6v1a, Atp6v1f, Atp8b1, B2m, B3galnt1, Bcap31, Bco1, Bhlhe40, Bmp2, Btbd3, Calm2, Calu, Capza1, Cct2, Cd55, Cdc42, Cers6, Cfh, Clic4, Clk1, Clptm1l, Cltc,
Cnbp, Cnn3, Col1a2, Col3a1, Col4a1, Col5a2, Copb2, Crim1, Crip1, Crip2, Cryab, Ct55, Scp2, Ctla2a, Ctla2b, Ctnnb1, Ctsk, Ctsl, Cyb5a, Cyp11a1, Cyp17a1, Dazap2, Dbi, Dctn6, Ddx17,
Ddx3x, Ddx5, Dek, Dhx15, Dmkn, Dnajb9, Dstn, E430024C06RIK, Ear1, Ear12, Eef1a1, Eef2, Eeig2, Lbp, Eif3a, Eif4a2, Epas1, Ero1a, Errfi1, Erv3, Fabp4, Fam120a, Fbn1, Fdx1, Fkbp9,
Fosl2, Fstl1, Fth1, Ftl1, Ftl2-ps, Gabarapl1, Gadd45g, Gapdh, Gatm, Gja1, Glul, Gm10335, Gm10709, Gm11847, Gm13363, Gm13430, Gm16409, GM19558, Gm19579, Gm4076, Gm5526, Gm8225, Gng11, Gns, Gpx3,
Grn, Gsn, Gsto1, Gzmb, Gzmc, Gzmd, Gzme, Gzmg, H2-L, H2ac23, H2bc22, H2bc4, Hand2, Hbb-b1, Hexa, Hk2, Hnrnpk, Hopx, Hoxd10, Hsd11b1, Hsd3b6, Hsp90aa1, Hsp90b1, Hspa5, Hspa8,
Htra1, Id2, Ifi205, Ifi211, Ifitm2, Ifitm3, Il1r2, Isg15, Lamp2, Laptm4a, Lgals3, LOC100503721, LOC630855, Lsp1, Luc7l2, Ly6a, Ly6c1, Marchf8, Marcks, Masp1, Matn2, Mbnl2, Mdh1, Mfap5, Mff,
Mgp, Mndal, Morf4l1, Morf4l1-ps1, Mt1, Mt2, Psap, Myl12a, Nampt, Nars1, Nckap1, Neat1, Npc2, Ear2, Oat, Oaz1, Olfml3, P4hb, Pabpc1, Padi2, Paqr3, Pcna, Pdgfc, Pdia3, Pebp1,
Penk, Pgd, Plod2, Pnp, Pnp2, Postn, Ppp1cb, Ppp1cc, Prap1, Prdx1, Prdx6, Prkar1a, Prl2c3, Prl3d1, Prl3d2, Prl4a1, Prl7a1, Prl8a2, Prnp, Procr, Prps2, Prxl2a, Psma4, Psme2, Ptges3,
Ptn, Rab5a, Ramp3, Ran, Rap1b, Rbms1, Rcn1, Retreg1, Rgs2, Rhoj, Rhoq, Romo1, Rpl18a, Rpl21, Rpl23, Rpl23a, Rpl37a, Rpl4, Rpl6, Rpl7, Rpl7a, Rpl8, Rplp0, Rps11, Rps2,
Rps26, Rps28, Rps29, Rps3a1, Rps5, Rps6-ps4, Rrm1, Rrm2, Rsrp1, S100a10, S100a11, S100a4, S100a6, Samd9l, Sat1, Scarb1, Sdhb, Selenop, Septin7, Serinc1, Serinc3, Serp1, Serpinb6a, Serpinb9, Serping1,
Sf3b1, Sfrp4, Sgk1, Spp1, Sh3bgrl, Shisa3, Slc44a2, Slc6a12, Smoc2, Sorbs1, Xdh, Sphk1, Sprr2h, Srgn, Srp54a, Ssr3, Star, Tac2, Tagln, Tdo2, Tfpi, Tfpi2, Tgfbr2, Tgm2, Thsd7a,
Tmed10, Tmed9, Tmem106b, Tmem150a, Tmem176b, Tnfaip2, Tor1aip2, Tpt1, Tsc22d1, Tuba1b, Txn1, Txnip, Ubb-ps, Uba52, Uqcrb, Usp53, Vapa, Vasn, Vdac2, Vgll3, Vldlr, Wt1

Gene set: Adra2b KO mouse GSE6909 sample 2746
Study: GSE6909
